# BRD-K03205303

Organism: Homo sapiens
Source: Harmonizome dataset LINCS L1000 CMAP Chemical Perturbation Consensus Signatures
Set type: small molecule perturbation
Association: gene-small molecule associations by differential expression of gene following small molecule perturbation
Measurement: gene expression by L1000 assay

Increased expression (181):
ARL6IP1, HSPA2, MAOB, SYBU, MICB, EPX, NOSIP, RNF103, KLHL24, MAP1LC3B, OSTM1, TUFT1, DNAJC3, PIGA, DCXR, CT55, OSER1, USPL1, ELL2, KCNE4, PRKAB2, CEMIP2, TBPL1, CCDC28A, ARL8B,
TIPARP, CNNM4, GPATCH2L, ZNF10, NUP58, CCNG2, LGALS3, NDRG1, TSPYL2, ATP6V0D1, CKS2, ERO1B, IDI1, RUNDC3B, NOL3, PPP6C, NANS, SNX16, RNF38, MOSPD1, SEPHS2, MPC1, RGS2, HMOX1, ATF3,
LIN37, CDR2, FEM1C, SWAP70, IFI6, SLC31A1, TST, MT3, ADIPOR1, TXNIP, TMEM38B, SNX3, PAQR3, PADI2, FOXN3, EGF, CHCHD7, SH3BGR, VCPIP1, CASP3, DUSP8, GLUL, CEBPG, TSPAN13, MAP3K13,
EIF2AK3, ATP6V0B, NDP, TM4SF5, OGA, NPC2, LGMN, YPEL5, MAGT1, KATNA1, BNIP3L, WDR25, RALA, RORA, APOC2, BUD31, ZER1, MREG, PEG10, SORT1, SNX11, DNAJB4, MAX, ACSL3, ERP44,
NPL, SUN1, POR, EIF2AK2, CPE, TLE3, UBE2W, COQ8A, PPARD, ACBD3, RBBP5, HERPUD1, C3orf52, USP36, KCNMA1, FCGRT, SIDT1, MAN1A1, PRG3, IFNGR1, P4HA1, PLEKHB2, TIAM1, ANO3, SETX,
RAB4B, TMEM50B, HPCAL4, APOE, KLF9, GUK1, SERPINB8, RCAN1, SLC25A4, CRYL1, ZNF394, TENT5A, HYOU1, PGK1, PDP1, DCP2, RMND5A, FAM53C, CLCA1, BRINP3, ING1, SPINK4, WIPI2, KDM3A, MCOLN3,
AGO3, GTF2B, DYRK3, PCK1, NKRF, CHIC2, CCNK, CAMP, ETNK1, PSEN1, NHS, ROBO1, SIKE1, CCNT1, NFIL3, KDELR2, GLOD4, SPACA9, WDR47, GNG3, DNAJB9, ALAS1, TMEM45A, ENPP4, TAGLN3,
HNRNPH2, HBP1, MAGEB2, ENTPD5, ANG, SULT1A2

Decreased expression (234):
LPAR2, PCBP4, CEP41, WDR77, TRAM2, RIN1, UMPS, PDE4C, LARS2, TYMS, HDAC9, FADD, KDM8, FANCE, UPK1B, EEF2KMT, LIG3, TFAP4, SLC28A1, COA4, CFAP74, MMACHC, LRRC61, CCKAR, ATXN2,
CSTPP1, PIGO, TNS2, UBL4A, PLCB2, FAM124B, ZNF783, TCF12, TRIOBP, PKP4, RFXANK, ACIN1, DAB1, CST1, TBX6, FAM86B1, ZNF135, HTN3, KCNK15, TUBGCP4, PAQR4, MCM3, PGS1, JADE2, BYSL,
TOE1, SMAD6, LRRK1, MUS81, TRIM44, CARD10, SLC4A2, TTC31, C10orf95, ALG8, TSR3, STAT6, GTPBP3, KRT7, FASTKD2, UBE3C, BTG2, KPNB1, OTOF, EPN3, PAFAH1B1, SNUPN, HTN1, BMS1, APOL1,
DCTD, HTR1F, ZNF512B, BEX3, TSKU, NOTCH3, IQSEC3, VPS52, NAT10, RITA1, CTDSP1, SPG11, RPAP1, ATR, SCARA3, LRRC41, TUBGCP3, KHDRBS2, KRT18, CAPN2, RRS1, SUCLG2, CLNS1A, TOR4A, CTBP1,
CCND1, TMCO6, RAD51D, UPF3A, SCRN1, PLPP2, SLC16A5, RBM23, PSMB5, DHRS1, MRPL24, SFTPA2, CTPS1, TNFAIP1, KIF3B, MRPL3, NLE1, DMAC2, MLLT11, TP53BP1, AVEN, SLCO1A2, SEPTIN9, PSMD11, EMSY,
SRSF4, PFAS, HOXA10, METTL1, MTNR1B, FHL2, ANP32A, GRM8, MRM1, MSL1, SLC34A2, VRK2, LRFN4, STATH, PAXIP1, IL15RA, ERAP2, TMEM43, TIMELESS, RBMY2FP, CST2, FCAR, POMT2, COQ9, SMR3A,
NF1, SPATS2L, CST4, NPY5R, NTF3, DKC1, GMIP, ARHGEF17, METTL13, TLCD3A, DDX54, MED22, ANO2, ERC1, CCDC51, AFG3L2, KCNK5, CYREN, MTHFD1, PUS1, IL5, YIF1B, PPRC1, ENTREP3, UPK3B,
NDST1, NALF1, SUGP2, PSG1, FANCL, TNIP3, PTP4A3, ZNF692, DOLK, FGF23, PTPN2, GABRR2, SMARCE1, PRB4, TMEM212, TBR1, ROR1, DDX23, HARS2, PPL, NARS2, SLC15A1, STX16, EXTL3, EVPL,
RPL3, FOLR1, NEMF, IFNA6, HYAL2, TRIM32, ZNF814, NOL6, CD248, GSDME, SCAF11, SFTPB, OR2F1, KAT6B, TNFRSF10C, CHCHD3, COX10, MACF1, GPR20, ERGIC3, ABCA6, PTPN9, SET, HEATR3, CYP2C19,
FAAP100, OR5I1, DOCK2, MYO19, SPRR3, MRPS27, BICC1, SMR3B, TMEM109
